# CPC017 A549 24H-jak3 inhibitor ii-10.0

Organism: Homo sapiens
Source: Enrichr library LINCS L1000 Chem Pert
Set type: genes differentially expressed after treatment with a drug or compound
Resource: https://clue.io/

Up-regulated or higher (43):
- AAK1 (AP2 associated kinase 1)
- ACKR4 (atypical chemokine receptor 4)
- AHCYL2 (adenosylhomocysteinase like 2)
- AKR1C1 (aldo-keto reductase family 1 member C1)
- ALDH6A1 (aldehyde dehydrogenase 6 family member A1)
- ANK2 (ankyrin 2)
- AP1S1 (adaptor related protein complex 1 subunit sigma 1)
- ARHGAP26 (Rho GTPase activating protein 26)
- ARTN (artemin)
- ATF2 (activating transcription factor 2)
- BET1 (Bet1 golgi vesicular membrane trafficking protein)
- BEX4 (brain expressed X-linked 4)
- C1GALT1 (core 1 synthase, glycoprotein-N-acetylgalactosamine 3-beta-galactosyltransferase 1)
- C2CD5 (C2 calcium dependent domain containing 5)
- C5 (complement C5)
- CBLL1 (Cbl proto-oncogene like 1)
- CDC42 (cell division cycle 42)
- CDK1 (cyclin dependent kinase 1)
- DNTTIP2 (deoxynucleotidyltransferase terminal interacting protein 2)
- GABRA4 (gamma-aminobutyric acid type A receptor subunit alpha4)
- INF2 (inverted formin 2)
- ING1 (inhibitor of growth family member 1)
- KCNJ12 (potassium inwardly rectifying channel subfamily J member 12)
- LGALS8 (galectin 8)
- LOX (lysyl oxidase)
- MAPKBP1 (mitogen-activated protein kinase binding protein 1)
- MRM1 (mitochondrial rRNA methyltransferase 1)
- PAF1 (PAF1 component of Paf1/RNA polymerase II complex)
- PGRMC1 (progesterone receptor membrane component 1)
- PRDX3 (peroxiredoxin 3)
- SNCA (synuclein alpha)
- SNTB2 (syntrophin beta 2)
- STX1A (syntaxin 1A)
- SULT1E1 (sulfotransferase family 1E member 1)
- TALDO1 (transaldolase 1)
- TANC2 (tetratricopeptide repeat, ankyrin repeat and coiled-coil containing 2)
- TDRD3 (tudor domain containing 3)
- TIPARP (TCDD inducible poly(ADP-ribose) polymerase)
- TMEM74B (transmembrane protein 74B)
- ULK2 (unc-51 like autophagy activating kinase 2)
- VCAM1 (vascular cell adhesion molecule 1)
- YIPF1 (Yip1 domain family member 1)
- ZWINT (ZW10 interacting kinetochore protein)

Down-regulated or lower (31):
ACYP2, ADA2, ADGRE5, ADM, ADRA1A, AIMP2, AKR1C3, AP1M2, ARHGAP25, ARHGAP26, ARMC1, ASPH, AURKA, BDH2, BECN1, BZW1, CAPG, CARMIL1, CCHCR1, CLCNKB, CNNM3, CPOX, CTBP2, ENDOU, FRMPD4,
HSPG2, ITGB3BP, KRT84, NUP93, POLE2, TP53BP1
